Organism: Homo sapiens
Source: Enrichr library LINCS L1000 Chem Pert
Set type: genes differentially expressed after treatment with a drug or compound
Resource: https://clue.io/

Up-regulated or higher (57):
- DLGAP4 (DLG associated protein 4)
- EHMT1 (euchromatic histone lysine methyltransferase 1)
- BMAL1 (basic helix-loop-helix ARNT like 1)
- AOX1 (aldehyde oxidase 1)
- DKFZP434A062 (uncharacterized LOC26102)
- EIF1AX (eukaryotic translation initiation factor 1A X-linked)
- NOS3 (nitric oxide synthase 3)
- OGT (O-linked N-acetylglucosamine (GlcNAc) transferase)
- DCAF6 (DDB1 and CUL4 associated factor 6)
- ATP6V0A2 (ATPase H+ transporting V0 subunit a2)
- CRYGA (crystallin gamma A)
- P2RY13 (purinergic receptor P2Y13)
- EHD1 (EH domain containing 1)
- CTRB2 (chymotrypsinogen B2)
- CCL5 (C-C motif chemokine ligand 5)
- CRYGB (crystallin gamma B)
- HLA-DRA (major histocompatibility complex, class II, DR alpha)
- CHML (CHM like Rab escort protein)
- CCNC (cyclin C)
- CCDC92 (coiled-coil domain containing 92)
- ARMH3 (armadillo like helical domain containing 3)
- INPP5B (inositol polyphosphate-5-phosphatase B)
- CASP10 (caspase 10)
- MOG (myelin oligodendrocyte glycoprotein)
- APEH (acylaminoacyl-peptide hydrolase)
- MCTP1 (multiple C2 and transmembrane domain containing 1)
- ATP2B2 (ATPase plasma membrane Ca2+ transporting 2)
- ANAPC5 (anaphase promoting complex subunit 5)
- GNG5 (G protein subunit gamma 5)
- IFT81 (intraflagellar transport 81)
- GAR1 (GAR1 ribonucleoprotein)
- CDC14B (cell division cycle 14B)
- NAP1L1 (nucleosome assembly protein 1 like 1)
- APMAP (adipocyte plasma membrane associated protein)
- LINC00472 (long independently transcribed non-coding RNA 472)
- CENPM (centromere protein M)
- L1CAM (L1 cell adhesion molecule)
- CYP2A7P1 (cytochrome P450 family 2 subfamily A member 7 pseudogene 1)
- AKR1C1 (aldo-keto reductase family 1 member C1)
- BHLHE40 (basic helix-loop-helix family member e40)
- BRD4 (bromodomain containing 4)
- HMOX1 (heme oxygenase 1)
- STAMBP (STAM binding protein)
- CAPN6 (calpain 6)
- ETF1 (eukaryotic translation termination factor 1)
- GSTZ1 (glutathione S-transferase zeta 1)
- UTP25 (UTP25 small subunit processome component)
- CCND3 (cyclin D3)
- HNRNPH2 (heterogeneous nuclear ribonucleoprotein H2)
- BLOC1S1 (biogenesis of lysosomal organelles complex 1 subunit 1)
- ATXN10 (ataxin 10)
- CRIM1 (cysteine rich transmembrane BMP regulator 1)
- FBXO21 (F-box protein 21)
- ZNF10 (zinc finger protein 10)
- EPAS1 (endothelial PAS domain protein 1)
- GFAP (glial fibrillary acidic protein)
- GOSR1 (golgi SNAP receptor complex member 1)

Down-regulated or lower (38):
- PRY (PTPN13 like Y-linked)
- PTPRF (protein tyrosine phosphatase receptor type F)
- ACBD3 (acyl-CoA binding domain containing 3)
- PRCP (prolylcarboxypeptidase)
- HFE (homeostatic iron regulator)
- BRD4 (bromodomain containing 4)
- NQO2 (N-ribosyldihydronicotinamide:quinone dehydrogenase 2)
- RPA1 (replication protein A1)
- TLCD3A (TLC domain containing 3A)
- EDDM3B (epididymal protein 3B)
- CHM (CHM Rab escort protein)
- AMDHD2 (amidohydrolase domain containing 2)
- PTK2B (protein tyrosine kinase 2 beta)
- ATP5MJ (ATP synthase membrane subunit j)
- CAPRIN1 (cell cycle associated protein 1)
- DICER1 (dicer 1, ribonuclease III)
- KAT7 (lysine acetyltransferase 7)
- GNA15 (G protein subunit alpha 15)
- ADAMTS7 (ADAM metallopeptidase with thrombospondin type 1 motif 7)
- ATP1B1 (ATPase Na+/K+ transporting subunit beta 1)
- REEP4 (receptor accessory protein 4)
- PPP1R17 (protein phosphatase 1 regulatory subunit 17)
- C11orf71 (chromosome 11 open reading frame 71)
- FTSJ1 (FtsJ RNA 2'-O-methyltransferase 1)
- EPOR (erythropoietin receptor)
- SLC2A6 (solute carrier family 2 member 6)
- LGI1 (leucine rich glioma inactivated 1)
- CCDC59 (coiled-coil domain containing 59)
- SLC14A2 (solute carrier family 14 member 2)
- NPEPL1 (aminopeptidase like 1)
- GTF2E2 (general transcription factor IIE subunit 2)
- CALU (calumenin)
- PTPN21 (protein tyrosine phosphatase non-receptor type 21)
- COL10A1 (collagen type X alpha 1 chain)
- KHDRBS3 (KH RNA binding domain containing, signal transduction associated 3)
- POU5F1P4 (POU class 5 homeobox 1 pseudogene 4)
- CCL17 (C-C motif chemokine ligand 17)
- RPP38 (ribonuclease P/MRP subunit p38)

Set: CPC017 A549 24H-aloisine-10.0
